# RUNX1T1

Organism: Homo sapiens
Source: CM4AI KOLF21J CRISPRi Gene Perturbation Atlas, Harmonizome

Up-regulated genes (218):
IL17C, MSX2, RNPC3, DCST2, LY6G6D, LGI1, NHLH1, CAPN8, SULT1C3, ARMH2, SPX, BRD9, ANKRD2, AMPD1, MAMDC4, FCRLB, FETUB, ZNF366, HSD3B1, PCDHB9, CEP295NL, HPS6, KCTD21, DBX2, MTNR1B,
CFAP61, NFE2, AGAP2, HGD, BATF, PDE7B, CDHR5, CCNB3, OSTN, RDH14, ABCD3, KLHL41, SMAD9, METTL18, GPRASP1, HTR3E, HAMP, SCN2B, SLC4A1, CARD14, GPR62, BCL6B, GPR101, C1orf105, SLC39A2,
GSC, ZNF492, STRIT1, RAD51AP2, MMP26, KCNA7, EPB42, LZTR1, PGR, TSPAN16, CIITA, NLRP6, MYOM3, OCSTAMP, TMEM238L, DOK6, KCNN4, APOBEC3H, BCL2L15, C6, TSSK1B, IL40, CIB4, CCDC47, DRAXIN,
ASB4, KCNJ11, RXYLT1, CNBD1, CDX1, HKDC1, MNDA, TFAP2A, FRMD1, CEMP1, OSR2, P2RY2, AIFM3, RASSF6, C1orf87, AICDA, TMEM40, IL21R, MMRN2, TUBA3D, NDFIP1, IL4, RGPD4, CFAP210, VWF,
ITIH2, DCDC2B, ZNF705A, OXT, ADAT3, TRPV3, SLC23A3, SIX1, RTL9, CPLX4, EID3, VWA7, FSCN3, SCNN1D, BCO1, SLC39A8, GPD1, WDR87, P2RX2, GJA5, ETNPPL, CHRNB2, KLK7, OR10G3, PIK3R6,
MDFIC2, SMPD1, DYDC1, PLPP6, FAM161B, PBOV1, SAMD15, MNX1, PPP2R3C, BTNL3, MAMLD1, JAK1, PCDHAC2, HTR5A, CD22, RAI2, SCLY, CARD16, FGF21, RHOXF2, TAF7L, C15orf62, ZAR1L, MEIS1, WFDC8,
SLC25A52, CROCC2, MYBPHL, HLA-DPA1, NOTUM, PLA2G2A, SLC5A7, ASCC3, IGFL3, PEBP4, SP140L, ARHGAP36, LRRC10B, EPX, MBIP, IRAK3, SLC6A5, TRNP1, CNGB1, GNA15, C1orf146, HCRTR1, NANOS3, CNTF, TMEM154,
MAS1, MKI67, SLC17A9, AZGP1, SYCP1, LAMB4, SOST, TMED6, ANKDD1A, CLDN22, SERINC4, LANCL2, PCDHGA2, RNASE7, CAMK2N1, TLCD3B, HSD17B13, GPR33, PARP8, CFAP107, C1QTNF9B, TIMM50, IL6, ALKBH4, MOG,
BEST3, VMA22, RFPL1, EPN3, GUCY2F, PNLIPRP3, SAMD14, PRICKLE4, FGD3, FAM217B, EYA3, TBX15, PCDHGB2, PKP1, THSD7B, VN1R2, SLC22A8, PLA2G4E
